Organism: Homo sapiens
Source: Enrichr library LINCS L1000 Chem Pert
Set type: genes differentially expressed after treatment with a drug or compound
Resource: https://clue.io/

Up-regulated or higher (45):
ACOX3, ADAM11, ADCY3, AGER, AMDHD2, APRT, ASAH1, ATN1, BABAM2, BCKDK, BCL10, BCL7C, BIRC2, C2orf72, CAPN1, CASKIN2, CCL5, CCNA2, CCND2, CCT6A, CLEC4A, CLN3, CPNE6, CTTN, CUL5,
CXCR3, DBH, DR1, EBP, EHMT1, EIF1AX, ETV2, FOSL2, FRS2, GOLGA1, GREM2, KIAA0485, KRT5, NOTCH1, ODR4, PKP3, PROM1, PTPRC, TLCD3A, TMEM230

Down-regulated or lower (31):
AIP, AKR1B1, ATP8B2, BNIP3, CEP85, CREBBP, CYLD, DCAF7, DPP6, DSCC1, EED, FNBP1, GABRQ, GBP1, GOSR2, GPC4, GRM2, HSPH1, INO80B, KLHL21, KRT31, ME2, RBKS, RFC2, SMYD3,
TADA3, THAP11, TIMM9, TSPAN4, VIPAS39, YRDC

Gene set: CPC014 MCF7 6H-hy-11066-10.0
